Gene set: Cytarabine_COLO 205
Species: Homo sapiens
Database: Harmonizome dataset Tahoe Therapeutics Tahoe 100M Perturbation Atlas
Description: Cytarabine perturbation in COLO 205 cell line (Tahoe Therapeutics)
Set type: drug perturbation
Association: gene-drug perturbation associations by differential expression of gene following drug perturbation
Measurement: gene expression by RNA-seq

Increased expression (100):
- P4HA1 (prolyl 4-hydroxylase subunit alpha 1)
- FNDC3B (fibronectin type III domain containing 3B)
- GBE1 (1,4-alpha-glucan branching enzyme 1)
- ERRFI1 (ERBB receptor feedback inhibitor 1)
- ARGLU1 (arginine and glutamate rich 1)
- RNF149 (ring finger protein 149)
- FNIP1 (folliculin interacting protein 1)
- ATP2C2 (ATPase secretory pathway Ca2+ transporting 2)
- FNDC3A (fibronectin type III domain containing 3A)
- TPT1 (tumor protein, translationally-controlled 1)
- DIAPH3 (diaphanous related formin 3)
- NDRG1 (N-myc downstream regulated 1)
- ATP1B1 (ATPase Na+/K+ transporting subunit beta 1)
- MBNL2 (muscleblind like splicing regulator 2)
- TMPRSS4 (transmembrane serine protease 4)
- BTBD9 (BTB domain containing 9)
- ZMYM2 (zinc finger MYM-type containing 2)
- MBOAT2 (membrane bound glycerophospholipid O-acyltransferase 2)
- B4GALT5 (beta-1,4-galactosyltransferase 5)
- TM9SF2 (transmembrane 9 superfamily member 2)
- BNIP3L (BCL2 interacting protein 3 like)
- ESYT2 (extended synaptotagmin 2)
- MGAT5 (alpha-1,6-mannosylglycoprotein 6-beta-N-acetylglucosaminyltransferase)
- NPEPPS (aminopeptidase puromycin sensitive)
- NT5C3A (5'-nucleotidase, cytosolic IIIA)
- DENND4C (DENN domain containing 4C)
- APOL1 (apolipoprotein L1)
- XAF1 (XIAP associated factor 1)
- SMAD3 (SMAD family member 3)
- GOLGA4 (golgin A4)
- YEATS2 (YEATS domain containing 2)
- ZDHHC20 (zDHHC palmitoyltransferase 20)
- EREG (epiregulin)
- EGLN3 (egl-9 family hypoxia inducible factor 3)
- HIVEP3 (HIVEP zinc finger 3)
- USP3 (ubiquitin specific peptidase 3)
- ARRDC3 (arrestin domain containing 3)
- EFNB2 (ephrin B2)
- UBR2 (ubiquitin protein ligase E3 component n-recognin 2)
- PTBP3 (polypyrimidine tract binding protein 3)
- RPS6 (ribosomal protein S6)
- SFXN1 (sideroflexin 1)
- RAPGEF1 (Rap guanine nucleotide exchange factor 1)
- FANCI (FA complementation group I)
- KLF5 (KLF transcription factor 5)
- AP3B1 (adaptor related protein complex 3 subunit beta 1)
- SBF2 (SET binding factor 2)
- PIK3C2A (phosphatidylinositol-4-phosphate 3-kinase catalytic subunit type 2 alpha)
- USP34 (ubiquitin specific peptidase 34)
- WAC (WW domain containing adaptor with coiled-coil)
- EHF (ETS homologous factor)
- FHIP1A (FHF complex subunit HOOK interacting protein 1A)
- KDM3A (lysine demethylase 3A)
- EPB41L1 (erythrocyte membrane protein band 4.1 like 1)
- HELZ (helicase with zinc finger)
- NCOR1 (nuclear receptor corepressor 1)
- SEC61A1 (SEC61 translocon subunit alpha 1)
- MXD1 (MAX dimerization protein 1)
- BIRC6 (baculoviral IAP repeat containing 6)
- NAMPT (nicotinamide phosphoribosyltransferase)
- ABLIM1 (actin binding LIM protein 1)
- PAFAH1B1 (platelet activating factor acetylhydrolase 1b regulatory subunit 1)
- CPEB4 (cytoplasmic polyadenylation element binding protein 4)
- OGA (O-GlcNAcase)
- RAB1A (RAB1A, member RAS oncogene family)
- NIPBL (NIPBL cohesin loading factor)
- PHC3 (polyhomeotic homolog 3)
- ANKRD10 (ankyrin repeat domain 10)
- USPL1 (ubiquitin specific peptidase like 1)
- NCOA3 (nuclear receptor coactivator 3)
- TSC22D2 (TSC22 domain family member 2)
- SORBS1 (sorbin and SH3 domain containing 1)
- SEC24D (SEC24 homolog D, COPII component)
- ZNF292 (zinc finger protein 292)
- KDM6A (lysine demethylase 6A)
- KMT2C (lysine methyltransferase 2C)
- NEBL (nebulette)
- STARD4 (StAR related lipid transfer domain containing 4)
- NEK7 (NIMA related kinase 7)
- BTAF1 (B-TFIID TATA-box binding protein associated factor 1)
- GRK3 (G protein-coupled receptor kinase 3)
- KMT2E (lysine methyltransferase 2E (inactive))
- MT2A (metallothionein 2A)
- BRWD3 (bromodomain and WD repeat domain containing 3)
- RAD51B (RAD51 paralog B)
- YWHAZ (tyrosine 3-monooxygenase/tryptophan 5-monooxygenase activation protein zeta)
- SPATS2L (spermatogenesis associated serine rich 2 like)
- PRELID2 (PRELI domain containing 2)
- CCDC146 (coiled-coil domain containing 146)
- RNF145 (ring finger protein 145)
- SEMA4B (semaphorin 4B)
- AREG (amphiregulin)
- SUCO (SUN domain containing ossification factor)
- SREBF2 (sterol regulatory element binding transcription factor 2)
- MEF2A (myocyte enhancer factor 2A)
- KLF6 (KLF transcription factor 6)
- AFF1 (ALF transcription elongation factor 1)
- IL6ST (interleukin 6 cytokine family signal transducer)
- TNRC6A (trinucleotide repeat containing adaptor 6A)
- PLEKHA1 (pleckstrin homology domain containing A1)

Decreased expression (100):
- EPSTI1 (epithelial stromal interaction 1)
- UBC (ubiquitin C)
- STAT1 (signal transducer and activator of transcription 1)
- DNAJC15 (DnaJ heat shock protein family (Hsp40) member C15)
- VMP1 (vacuole membrane protein 1)
- SLC12A2 (solute carrier family 12 member 2)
- MX1 (MX dynamin like GTPase 1)
- LMO7 (LIM domain 7)
- SYNE2 (spectrin repeat containing nuclear envelope protein 2)
- PKM (pyruvate kinase M1/2)
- EPHB2 (EPH receptor B2)
- TSC22D1 (TSC22 domain family member 1)
- EGR1 (early growth response 1)
- LYZ (lysozyme)
- PERP (p53 apoptosis effector related to PMP22)
- HSPA5 (heat shock protein family A (Hsp70) member 5)
- RNF213 (ring finger protein 213)
- JUN (Jun proto-oncogene, AP-1 transcription factor subunit)
- RIGI (RNA sensor RIG-I)
- ITGA6 (integrin subunit alpha 6)
- MX2 (MX dynamin like GTPase 2)
- PLSCR1 (phospholipid scramblase 1)
- INTS6 (integrator complex subunit 6)
- N4BP2L2 (NEDD4 binding protein 2 like 2)
- ENO1 (enolase 1)
- C6orf132 (chromosome 6 open reading frame 132)
- EIF2AK2 (eukaryotic translation initiation factor 2 alpha kinase 2)
- AHNAK (AHNAK nucleoprotein)
- IGFBP3 (insulin like growth factor binding protein 3)
- TMC5 (transmembrane channel like 5)
- NPSR1 (neuropeptide S receptor 1)
- ARIH1 (ariadne RBR E3 ubiquitin protein ligase 1)
- ALCAM (activated leukocyte cell adhesion molecule)
- FOS (Fos proto-oncogene, AP-1 transcription factor subunit)
- STS (steroid sulfatase)
- SPATA13 (spermatogenesis associated 13)
- ZSWIM6 (zinc finger SWIM-type containing 6)
- PCBP2 (poly(rC) binding protein 2)
- SP100 (SP100 nuclear body protein)
- LOC112694756 (uncharaterized LOC112694756)
- POTEF (POTE ankyrin domain family member F)
- PARP9 (poly(ADP-ribose) polymerase family member 9)
- B2M (beta-2-microglobulin)
- ACTN4 (actinin alpha 4)
- SCD (stearoyl-CoA desaturase)
- SETX (senataxin)
- ETV6 (ETS variant transcription factor 6)
- CDHR2 (cadherin related family member 2)
- CALR (calreticulin)
- STAT3 (signal transducer and activator of transcription 3)
- ATP11A (ATPase phospholipid transporting 11A)
- IRS2 (insulin receptor substrate 2)
- MAP2K6 (mitogen-activated protein kinase kinase 6)
- EZR (ezrin)
- GMDS (GDP-mannose 4,6-dehydratase)
- FAT1 (FAT atypical cadherin 1)
- MLPH (melanophilin)
- MCL1 (MCL1 apoptosis regulator, BCL2 family member)
- ARHGAP26 (Rho GTPase activating protein 26)
- HSP90B1 (heat shock protein 90 beta family member 1)
- TNRC18 (trinucleotide repeat containing 18)
- CANX (calnexin)
- HLA-E (major histocompatibility complex, class I, E)
- ANXA2 (annexin A2)
- BRD2 (bromodomain containing 2)
- TSHZ2 (teashirt zinc finger homeobox 2)
- PMP22 (peripheral myelin protein 22)
- KRT8 (keratin 8)
- PABPC1 (poly(A) binding protein cytoplasmic 1)
- DDX60L (DExD/H-box 60 like)
- VCL (vinculin)
- BICRAL (BICRA like chromatin remodeling complex associated protein)
- MYH9 (myosin heavy chain 9)
- APP (amyloid beta precursor protein)
- NFKBIZ (NFKB inhibitor zeta)
- FTH1 (ferritin heavy chain 1)
- TNS3 (tensin 3)
- P4HB (prolyl 4-hydroxylase subunit beta)
- GK (glycerol kinase)
- ENO2 (enolase 2)
- ARHGEF10L (Rho guanine nucleotide exchange factor 10 like)
- TAPBP (TAP binding protein)
- MYL6 (myosin light chain 6)
- TOP2A (DNA topoisomerase II alpha)
- GOSR2 (golgi SNAP receptor complex member 2)
- CTNNA1 (catenin alpha 1)
- RAB7A (RAB7A, member RAS oncogene family)
- CLDN7 (claudin 7)
- SNTB1 (syntrophin beta 1)
- HDAC4 (histone deacetylase 4)
- MLXIP (MLX interacting protein)
- LRP5 (LDL receptor related protein 5)
- ZFP36L1 (ZFP36 like 1 zinc finger CCCH-type)
- C6orf62 (chromosome 6 open reading frame 62)
- SAMHD1 (SAM and HD domain containing deoxynucleoside triphosphate triphosphohydrolase 1)
- LCN2 (lipocalin 2)
- MCU (mitochondrial calcium uniporter)
- CFAP44 (cilia and flagella associated protein 44)
- CATSPERB (catsper channel auxiliary subunit beta)
- TOX3 (TOX high mobility group box family member 3)
